OPC-21268
Homo sapiens, Enrichr library LINCS L1000 Chem Pert Consensus Sigs

Set type: genes differentially expressed after treatment with a drug or compound
Resource: https://maayanlab.cloud/sigcom-lincs/#/Download

Up-regulated or higher (248):
TGFBI, TIMM9, CTSH, PAPSS2, C2CD5, WT1, TCF7, ATP1B1, CCDC47, COPS7A, TMC5, TKTL1, NPTX1, SP110, SCGB2A2, CDC20, LGALS3BP, CXCL14, MAP3K4, ASCL1, PLCB1, SPDEF, RGS4, ID2, LDB2,
PLS3, EFNA5, ORC1, MCUR1, EPS8, CXCL6, HGD, AK5, SAT1, RYBP, SLC4A1, PRAME, FLRT2, MRTFB, LMO3, POMZP3, DDX10, FNDC3B, CXCL2, SLC15A2, LTF, TMEM45A, SLC39A6, SLIT2, PTX3,
TNPO2, SEMA5A, SCGB1D2, DCTN6, NAV3, DNAJB9, EFNA1, S100A8, KIF14, TFPI, COX7A1, CFB, PXN, DIO1, TCIM, PLEKHA5, PARM1, KDM5D, KIF3B, TCN1, RAB13, PWP1, SGCB, SLC16A7, VDAC1,
CCK, ALDH4A1, GUCY1A1, CYP1B1, SKAP2, CXCL12, PGF, AMIGO2, SELENBP1, CX3CL1, HNRNPA1, FGG, ESF1, TFF3, DDX3Y, CCNA1, FRZB, FHOD3, YTHDF1, PDE8B, IL6, MBP, KIAA0753, BRD2, MYRF,
PDIA3, ESR1, MOXD1, S100A9, ENPP2, FOXA2, CCL20, ARMCX2, STEAP1, FECH, ABCF1, CA2, TIMM22, NRGN, SMYD3, CFI, MED1, PDGFC, PLEKHJ1, ZFP36L2, KDM3A, TNFRSF11B, PLPP3, AKAP8, ZW10,
DLD, MLPH, RPS4Y1, FGB, NOTCH1, EPHA4, C3, GPX7, MAST4, IPO13, GPC5, KCNJ15, INPP5D, TSPAN13, TARP, PRIM1, CHPT1, CXCL3, RGS10, TPSAB1, SIRPA, PLOD2, CENPE, PCSK1, SCGB2A1,
MMP7, RAI14, HERPUD1, TFPI2, COL4A5, ALCAM, NT5E, TESC, XPO7, CYTIP, FOXG1, CXCL1, IL11RA, CXCL5, LAMB1, PTHLH, SELENOP, CXCL8, CORO1A, ALDH7A1, P4HTM, ADRB2, CLDN10, SESN1, SNAP25,
RPA2, MAP4K4, ZNF331, PSMF1, LXN, XBP1, GREM1, RAMP1, DCPH1, FKBP4, CCL2, LTBP3, RFNG, CUX2, LTBP2, ZNF91, TXNIP, RAD23A, SHB, ZBTB20, SCUBE2, TGFBR2, QSOX1, BBX, PTP4A1,
DEPTOR, TBC1D9B, ST6GAL1, WIF1, MYOM2, PBX1, PPDPF, CA12, BAG3, MTF2, EIF1AY, POLE2, IDH3B, ETV5, VEGFC, SLC38A2, SCD5, CSNK1A1, ENC1, PCNA, ANPEP, MT1X, TPSB2, SNCA, MET,
TLK2, GRWD1, SLC2A3, CRNKL1, PPBP, GJA1, SERPINA1, KLHL9, SCNN1A, PDE4D, THY1, CYP24A1, STK10, DNAJC12, RARRES1, HS3ST2, SYT1, PHTF2, ALDH9A1, FLRT3, IGSF1, TIPIN, SERPINE2

Down-regulated or lower (244):
ABCA1, ABLIM1, ACOT7, ACTA1, ADA2, ADAM10, ADH1B, ADIPOQ, AHNAK2, AIM2, AKR1B1, ALOX5, ANKRD10, ANXA2, ANXA3, AOC3, AP1S2, APOB, APOBEC3G, ASNS, ASPN, ATF3, AURKB, AZGP1, BCL2L13,
BMP4, BST2, C2CD2, CADM1, CALB2, CALML5, CARS2, CBS, CCL8, CD36, CD52, CD59, CD82, CD9, CEP57, CES1, CES2, CGRRF1, CHGB, CILP, CLU, COL4A1, COL6A1, CRISPLD2, CST1,
CSTB, CTH, CXCL10, CXCL9, DAAM1, DAPK1, DEPP1, DHDDS, DICER1, DLGAP4, DNM1L, DPYSL2, ECM2, EIF3L, EIF5, ELOVL4, ELOVL5, ENO1, FABP4, FADS3, FAM117A, FBXW2, FLNA, FLNB, FNBP1,
FOS, FOSB, FOSL1, G3BP2, GABRP, GAL, GALNT12, GCH1, GDPD5, GLO1, GLS, GPNMB, GRB7, GSTT1, GZMA, HLA-DPB1, HLA-DQA1, HLA-DRA, HMG20B, HNRNPA3, HPRT1, HSD11B1, HSPA8, HTATIP2, IFI30,
IFI44L, IFRD2, IGF2BP3, IGFBP2, IL11, IL13RA2, IL1RN, IMPA2, INA, IQGAP1, IRAK1, ITGA6, KAZN, KCNE4, KLK5, KRT13, KRT16, L1CAM, LAMP3, LAP3, LDLR, LGALS1, LGALS2, LHFPL6, LIPA,
LPL, LSS, LY6D, MAB21L1, MAB21L2, MCAM, MMP1, MMP12, MMP3, MPZL2, MREG, MSMO1, NDRG2, NES, NMNAT2, NMU, NPDC1, NPEPL1, NR2F6, NT5C2, NUPR1, NUSAP1, OAT, OFD1, PAFAH1B1,
PAX6, PCOLCE2, PCSK5, PEG10, PEG3, PHF11, PIR, PITX1, PLA2G2A, PLAC8, PLBD1, PLD3, PLIN1, PLPP2, POU2AF1, PPFIBP2, PRKAR2B, PSCA, PSMB10, PSMB2, RALBP1, RASGRP1, RGS5, RND3, RPS5,
RRAGD, RRS1, RTN1, S100A10, S100A2, S100A6, SATB1, SCG2, SERPINB5, SFN, SH3GLB2, SLC25A24, SLC35E3, SLC37A4, SLC67A1, SMCO4, SNX7, SOAT1, SOCS2, SON, SORBS1, SORT1, SPATS2L, SPINT1, SPP1,
SPSB1, SPTAN1, SRD5A1, ST3GAL5, STK26, STK39, STX3, SYNM, TAGLN2, TALDO1, TARBP1, TBC1D8, TCEA2, TCEAL9, TLR4, TM4SF1, TMSB15A, TNFRSF21, TPD52, TSPO, TST, TTC17, TUBB2A, TUBB2B, TUBB3,
TUBB4B, TUBB6, UCHL1, UFM1, UPP1, USP14, VPS26A, VWF, XPOT, YES1, YPEL5, YWHAB, ZBTB18, ZBTB35, ZDHHC11, ZEB2, ZFPM2, ZIC1, ZNF423
